Organism: Homo sapiens
Source: Harmonizome dataset CM4AI KOLF21J CRISPRi Gene Perturbation Atlas
Set type: gene perturbation
Association: gene-gene perturbation associations by differential expression of gene A following perturbation of gene B
Measurement: gene expression by RNA-seq

Increased expression (305):
ERAS, RAI2, ENTHD1, SLC16A11, PRICKLE4, NCMAP, ZEB2, PON1, HGF, SLC4A9, PDZD9, SH2D7, GJB5, CACNA1F, CACNA1B, SLC46A3, LIPH, ZNF503, TBX20, MEP1B, P2RY8, WEE2, LOX, TMPRSS11E, RNF17,
UPK3B, ZNF285, CD4, CFAP74, SELPLG, SLC5A9, FAM167B, ASB12, TUBB1, DLX4, PMEL, SPINK14, RNF7, CRYGS, CDK14, DBN1, LGALS9, MYO1A, OR4D9, PTCHD4, HMX2, HMX3, ASNS, KCNE2, RGPD3,
SHISA7, TLX2, GYPE, MFAP4, UQCRHL, KCNMB1, C19orf38, ARHGEF15, FAM221B, PTGFR, ADAMTSL5, ABCG5, BSX, C9orf152, TMEM70, CHRNB4, OR9H1, YIPF7, GPX5, PNLIPRP3, PNLIPRP1, FIMP1, PKD2L1, MLN, FOXN4,
CEACAM8, MUSTN1, APOBEC3H, ADRB3, SAG, MYPN, SUDS3, ALDOB, STING1, C17orf114, PNMA8C, C1orf202, LOC124903233, RAMACL, MINDY4B, TMEM269, IHO1, GARIN1A, CCDC190, RTL5, CCDC163, CRACDL, DEPP1, TBX10, GATA3,
GOLGA7B, ULBP3, CLIP4, DAO, TNFRSF19, CRLF2, DHCR24, IRF4, VIT, C1orf87, GGT6, POMC, KLHL33, ACOT1, ZIC4, NHLRC4, CFAP45, FAM107B, MMD2, NPIPB7, FRK, ARMC12, PGA3, SAA1, CACNG2,
CDKN2A, CCR3, MTSS1, PRR4, PIWIL3, C1QTNF7, ATP13A4, CARD6, ADAM2, CD52, HTR1E, CREG2, GABRR1, DRD1, NASP, VWA3A, VWA7, UPF1, ZCCHC12, ZFP92, KLK7, PRPH, WFDC8, KLF4, RAB3IL1,
CALML6, PRSS50, FOSB, ECE2, RPA4, NACA2, CCDC154, AKR1B15, GRIN1, NLRC4, GP5, KLHL6, C11orf91, FSHR, CHRNA1, IGIP, ERVV-1, HLA-G, GPR146, SERPINB5, PLA2G2C, CPN2, LAMB4, FAM151A, ADAM12,
GDPGP1, C22orf31, DRC7, DLEC1, MYLK4, LOXHD1, CHRNA6, TBX1, CHIT1, CALR3, BSPH1, EPHA3, TPPP2, TSLIG3C, KLHDC8A, PRH2, CTSS, SLC22A31, LYPD5, CYP2D6, ITGAL, SP100, TMEM176A, BTBD19, BTBD17,
CIB4, WAS, TAS2R46, ACRBP, FGF9, TMEM45B, CLCNKA, ADAM20, GREM1, GRM1, PIEZO2, TPH2, ZPLD1, TMEM81, NKX6-1, THEM6, TICAM1, DCST1, LHX1, CMPK2, ZNF641, POTEJ, EFEMP2, TMEM86A, ITIH2,
CHAD, MEIOB, SCN3A, NWD1, CD86, NWD2, PSTPIP1, THY1, AHSG, PLA2G1B, ASAH2, SLC44A4, CD247, AJUBA, ITFG1, MYOZ1, TEX101, SHROOM3, RABL2B, GVQW3, PCLO, C1D, PDLIM1, YME1L1, ANXA11,
PNPLA7, PNO1, FAAP20, AMH, PPIL2, OR2A7, ARHGAP25, COL12A1, TRPC1, TPK1, TUG1, TCEAL4, DNAI3, MAN1C1, RYBP, SRP14, ARMC10, ZNF100, TIAM1, DDX24, MAP3K5, ID1, POLR2J, UBR4, SYT16,
DMPK, ATF1, MYDGF, PCDH11X, ZNF320, CMTM7, GNA14, ECHS1, DENND2A, ZCCHC14, CCAR2, NUP50, VPS53, SLC35F2, ZC2HC1C, TRIQK, NDST3, SPIDR, FOXK2, VAV2, RNF44, PCBP2, ZCCHC24, AMPD2, NOAZFP,
ZNF140, SORCS2, SCN11A, RHOA, SIN3A

Decreased expression (138):
AGTR1 TRIM72 CYB561D2 NDST2 ADAMTS15 ADAMTS4 RENBP JOSD2 FAM3D PCDHA5 PCDHB14 SLC5A11 CA9 OXTR THSD1 KISS1R TERF1 NCCRP1 OR6A2 TRDN POLR3GL ALCAM KAT8 PTGER4 ZFP28
WDR31 GPX2 PARVB MINDY1 CCN3 H4C1 GAREM2 H3C4 ZNG1F HNRNPA1L3 NPIPB12 AANAT SPRR2F ATP6V1G2 BIK FAM43B FAM43A MAX S1PR5 ESR1 PNPLA5 NOXA1 WNT9B TXNRD3 LINC02762
VEGFC XK PCDHGA5 LRRC3 CHN2 DPEP3 FNDC5 SMIM10 CEL CLIC2 SYNM SIAH3 SATL1 SCARF1 CCDC183 P2RY11 BAHCC1 FITM2 MYCN WNT3 ARTN ARL6IP4 SPTLC3 SYTL5 MYO5C
STX19 NAA80 RERE DCK SGCZ NTNG1 CHST13 ABHD13 SMARCE1 DRC11 RPSA2 SPAG9 RILPL2 GNB3 XPNPEP3 MT1E ACOT11 FKBP1B CIAPIN1 TMSB10 SLC5A12 ACD SLC12A6 KCTD16 COLEC12
SNRPB RAB29 HTR2C C17orf67 TWNK MAT1A PTPRN TMEM144 CENPK RND1 H3C10 HNMT RILP DPYS CTBP1 DCAF13 SNRNP48 PIERCE2 COL8A2 CYSRT1 SLC46A1 GLIPR1L1 GPR87 ATP5PF IAH1
ZDHHC5 AASS HSPA14 WDR7 ZC3H7A TUBG2 SEC22C ARSK ACTR10 MFAP3 TMEM79 RPS3 TCTA

Gene list: KCTD21
potassium channel tetramerization domain containing 21.  (NCBI Entrez Gene Database, 283219)
